# ALPL

Organism: Homo sapiens
Source: Harmonizome dataset LINCS L1000 CMAP CRISPR Knockout Consensus Signatures
Set type: gene perturbation
Association: gene-gene associations by differential expression of gene A following perturbation of gene B
Measurement: gene expression by L1000 assay

alkaline phosphatase, liver/bone/kidney. There are at least four distinct but related alkaline phosphatases: intestinal, placental, placental-like, and liver/bone/kidney (tissue non-specific). The first three are located together on chromosome 2, while the tissue non-specific form is located on chromosome 1. The product of this gene is a membrane bound glycosylated enzyme that is not expressed in any particular tissue and is, therefore, referred to as the tissue-nonspecific form of the enzyme. The exact physiological function of the alkaline phosphatases is not known. A proposed function of this form of the enzyme is matrix mineralization; however, mice that lack a functional form of this enzyme show normal skeletal development. This enzyme has been linked directly to hypophosphatasia, a disorder that is characterized by hypercalcemia and includes skeletal defects. The character of this disorder can vary, however, depending on the specific mutation since this determines age of onset and severity of symptoms. Alternatively spliced transcript variants have been described. [provided by RefSeq, Apr 2010] (NCBI Entrez Gene Database, 249)

Increased expression (248):
XIC, FABP4, POSTN, IMPA2, KRT7, PITX3, ANXA1, FHL1, FMO2, PCOLCE2, MAGEA3, DKK1, LTF, MYBPC1, OXTR, GNAS, NIBAN1, FABP7, GABRP, ADIPOQ, UCHL1, RCAN1, SLC4A4, SCRG1, KRT15,
SCGB2A1, GRB7, AKAP12, DEPP1, ID4, CRYAB, EFEMP1, CX3CR1, PROM1, CDCA4, DRC9, AHNAK2, DLK1, MAGEA12, RPS5, AMDHD2, SCGB1D2, BTF3P11, ODAM, PLS1, DPYD, BHLHE41, ADAMTS5, ZBTB35, PLCB1,
MT1E, DOK5, SRPX, EREG, SELENOP, GTPBP8, CSRP3, CD36, GSTT1, FZD6, CD34, FMO1, CTSV, ME2, VLDLR, PLTP, HDDC2, BCAT1, SLC2A5, PMM2, DSP, PHF11, CHI3L1, PTP4A3, DMD,
ATP2B4, ADGRL2, CRABP1, COL9A3, CD164, DMTF1, CALB2, HAS2, DEPTOR, CPVL, PALMD, CD59, AQP1, CLDN10, DIRAS3, AGPS, TNFSF10, CHST2, MFAP5, PFKP, KANK1, ANXA3, GTF3A, ADI1, DNAJC10,
PITX1, KRT14, SYNM, RHOBTB1, TLR4, PRMT1, ALDH1A1, MRPL19, TTN, LGR5, MME, ABLIM1, FOLR1, OXA1L, ABCA8, MEF2C, PRAME, MYO1C, MALL, PLOD2, ARSJ, KRT16, LOX, SOX17, NOX4,
COL15A1, ANO10, FZD4, GSTP1, F2RL1, CCPG1, HMGA1, P2RY14, CTSG, IGLL1, PLBD1, CAPNS1, MYL2, HLA-DMA, YIPF5, PCK1, ADGRG6, TM4SF1, BET1, C1GALT1, CALML5, SCN3A, GYPC, SMCO4, CHI3L2,
SMPX, MGP, AKR1C3, OAT, PLIN1, IGFBP5, GULP1, PDE4B, MYOT, CAPN6, LY96, FLI1, MMRN1, BCL2A1, COMMD3, CDH3, ZFP36L2, TAGLN2, HIGD2A, PFN2, GOLGA8H, VAPA, SLC39A4, A2M, GCA,
HIPK3, PSMD10, SELENOT, MEOX2, TBC1D31, KRT6A, PMP2, UBASH3A, PAM, ADAMTS1, KDELR3, VEGFC, TMEM135, TYRP1, PSMG2, MYH2, CDH2, VTCN1, SLC7A1, TMEM185B, KCTD12, ALDH1A3, KLHL41, PPP2R3A, PKP1,
KLK11, TACSTD2, ASPH, ASRGL1, HBS1L, TCEA1, SLC47A1, UAP1, CFI, HOMER1, BMP6, PADI2, TP53, VWA8, KRT6B, HTR2B, MECOM, AK4, TPM3, IFRD2, SCGB2A2, RPS14P3, SOAT1, PTH2R, HS3ST3A1,
PAPPA, RNF130, ELF5, FIRRM, SLN, TRPS1, MYOZ2, SLC39A14, CX3CL1, SHCBP1, CLIC3, FCGBP, GALNT10, PODXL, DEFB1, CDK2AP2, DPP4, ENPP4, GRB14, TRAM1, IRF1, DHDDS, ALDH2

Decreased expression (249):
RPS4Y1, SNAP25, BASP1, SYT1, MICAL2, AEBP1, NPTX2, CRK, NELL2, CPB1, IL7R, KDM5D, TGFBI, CEACAM6, EIF1AY, ADGRG2, PLXNB2, DACH1, LXN, STAP2, GREM1, MAP7, ADCY1, SRD5A1, TBX2,
DNAJC12, LEF1, SPON1, CPA3, ASS1, TOB1, MMP9, OLFM1, SPOCK2, SLC39A8, DDX3Y, MMP1, CD9, FBLN1, TBC1D9, CHP1, RUNX3, AGR2, PID1, MLPH, CLDN1, RARRES2, TMEM158, CFB, CYP4B1,
NBL1, ZFP36L1, CD99, ABHD4, LRRC15, CYP2B6, ZBTB18, INA, STMN2, E2F2, SLC30A1, TBL1X, CDKN1A, ADIRF, CYFIP2, CXCL13, PPP3CA, TOX3, RAP2A, TTC39A, HPGD, CLC, CEACAM5, SV2C, CACNA2D2,
APOD, MMP10, GPX2, CARMIL1, TRAF5, FASN, FEZ1, CD8A, NVL, CTSK, PTGDS, SFRP4, S100A8, TMSB15A, ACD, TPSAB1, INSM1, LTB, CCND2, COMP, COL10A1, MAFB, IFI6, CHGB, HSPA1A,
SHROOM2, DCLK1, ADCY9, PON2, SYBU, NR2F6, STK26, IER5, PLAT, THY1, SLC44A4, ENPP1, IFITM1, ROBO1, AOPEP, STK10, CD52, CEP15, CIAPIN1, CES1, NAT1, MID1, FABP1, SERINC5, NEFH,
PDGFRB, S100A9, HSD17B6, ASPN, KRT20, PRKCB, PCSK6, HIP1, MS4A1, KCND3, BCAT2, CTBP2, GAS1, RAB9A, DEGS1, SLC39A6, SLC27A2, EDNRB, BID, PXDN, DCT, MMP11, CARD10, PRPS2, SEC24B,
NFKBIE, SLC38A1, CDH11, BIRC3, HMGCS2, MMP2, TFF1, GNAL, SLC43A3, CA12, GNMT, CEMIP, UTP14A, OLFML2A, FBXO21, GPR137B, PTGES, DKK3, CYP2A6, ANKS1A, REEP1, GDF15, BTG1, PHF20, NSG2,
ATP8B1, MMP12, EPHB2, SYNE1, TENT4A, INPP5A, RBFOX1, ELF4, SDC3, KIAA0930, RPS6KA5, CLEC11A, CNIH4, PDE10A, ZKSCAN1, ACOT7, TTR, SERPINF1, PHLDA1, L1CAM, SIK1, SDS, CD81, RBPMS, AUTS2,
MOAP1, ESR1, ABHD2, TFF3, CRYM, KCTD5, LY6E, LYST, HPX, MFAP4, PPP1R16B, SEMA3F, PLIN2, EPHA3, PIN1, RAB8A, CXCL1, ST3GAL5, CDK17, PTPN13, RHOBTB3, SLPI, MAP2K1, NEFM, OSR2,
MAT1A, QPRT, AKR1B1, SNAI2, STS, PPP2R5E, MMP3, GAS6, LAMP1, PARM1, COL6A2, HMGCS1, SETBP1, TBX3, EPPK1, PAX5, AQP9, ACTN1, SLC16A6, KIF5B, PLXNC1, ITIH1, HMOX1, EIF5A

Link: https://ncbi.nlm.nih.gov/gene/249
